Set: CPC008 A375 6H-ncgc00010428-03-10.0
Species: Homo sapiens
Database: Enrichr library LINCS L1000 Chem Pert
Set type: genes differentially expressed after treatment with a drug or compound
Resource: https://clue.io/

Up-regulated or higher (51):
- PTK2B (protein tyrosine kinase 2 beta)
- CREM (cAMP responsive element modulator)
- NPBWR2 (neuropeptides B and W receptor 2)
- IGHM (immunoglobulin heavy constant mu)
- C2orf68 (chromosome 2 open reading frame 68)
- DDX4 (DEAD-box helicase 4)
- EPOR (erythropoietin receptor)
- DICER1 (dicer 1, ribonuclease III)
- CORIN (corin, serine peptidase)
- BABAM2 (BRISC and BRCA1 A complex member 2)
- PAIP1 (poly(A) binding protein interacting protein 1)
- ASRGL1 (asparaginase and isoaspartyl peptidase 1)
- NR2F6 (nuclear receptor subfamily 2 group F member 6)
- EHD3 (EH domain containing 3)
- PGRMC1 (progesterone receptor membrane component 1)
- HSPH1 (heat shock protein family H (Hsp110) member 1)
- WASHC3 (WASH complex subunit 3)
- CDC45 (cell division cycle 45)
- DPM3 (dolichyl-phosphate mannosyltransferase subunit 3, regulatory)
- DBI (diazepam binding inhibitor, acyl-CoA binding protein)
- ITGB3 (integrin subunit beta 3)
- ALDOB (aldolase, fructose-bisphosphate B)
- ATXN7L1 (ataxin 7 like 1)
- SYNGR3 (synaptogyrin 3)
- AASS (aminoadipate-semialdehyde synthase)
- CD7 (CD7 molecule)
- KANSL1L (KAT8 regulatory NSL complex subunit 1 like)
- PSMA7 (proteasome 20S subunit alpha 7)
- PMPCA (peptidase, mitochondrial processing subunit alpha)
- ARIH1 (ariadne RBR E3 ubiquitin protein ligase 1)
- ALOX5AP (arachidonate 5-lipoxygenase activating protein)
- EPS8 (EGFR pathway substrate 8, signaling adaptor)
- STK10 (serine/threonine kinase 10)
- BHMT (betaine--homocysteine S-methyltransferase)
- UBR5 (ubiquitin protein ligase E3 component n-recognin 5)
- TSPAN6 (tetraspanin 6)
- ARFRP1 (ARF related protein 1)
- XK (X-linked Kx blood group antigen, Kell and VPS13A binding protein)
- CEP97 (centrosomal protein 97)
- BMP10 (bone morphogenetic protein 10)
- PMP22 (peripheral myelin protein 22)
- CD320 (CD320 molecule)
- DTL (denticleless E3 ubiquitin protein ligase adapter)
- PNLIPRP2 (pancreatic lipase related protein 2 (gene/pseudogene))
- IFT122 (intraflagellar transport 122)
- ST3GAL6 (ST3 beta-galactoside alpha-2,3-sialyltransferase 6)
- DCAF11 (DDB1 and CUL4 associated factor 11)
- HDGFL3 (HDGF like 3)
- GAA (alpha glucosidase)
- APBA1 (amyloid beta precursor protein binding family A member 1)
- ARL3 (ARF like GTPase 3)

Down-regulated or lower (51):
- MTCL1 (microtubule crosslinking factor 1)
- HESX1 (HESX homeobox 1)
- ASAP2 (ArfGAP with SH3 domain, ankyrin repeat and PH domain 2)
- BLNK (B cell linker)
- CAPN10 (calpain 10)
- ZPBP (zona pellucida binding protein)
- DTX2 (deltex E3 ubiquitin ligase 2)
- CALY (calcyon neuron specific vesicular protein)
- PRKCI (protein kinase C iota)
- AFF1 (ALF transcription elongation factor 1)
- DLK1 (delta like non-canonical Notch ligand 1)
- TAPBPL (TAP binding protein like)
- KCNH4 (potassium voltage-gated channel subfamily H member 4)
- ZSCAN12 (zinc finger and SCAN domain containing 12)
- IL17RC (interleukin 17 receptor C)
- OPRM1 (opioid receptor mu 1)
- SLC26A1 (solute carrier family 26 member 1)
- CAPN9 (calpain 9)
- AKR1A1 (aldo-keto reductase family 1 member A1)
- ZNRF4 (zinc and ring finger 4)
- ZSCAN16 (zinc finger and SCAN domain containing 16)
- AKIRIN2-AS1
- ZYX (zyxin)
- ZNF93 (zinc finger protein 93)
- DCP1A (decapping mRNA 1A)
- ZP2 (zona pellucida glycoprotein 2)
- ATOSB (atos homolog B)
- DLGAP4 (DLG associated protein 4)
- MFNG (MFNG O-fucosylpeptide 3-beta-N-acetylglucosaminyltransferase)
- ZNF839 (zinc finger protein 839)
- CCDC33 (coiled-coil domain containing 33)
- CBFA2T2 (CBFA2/RUNX1 partner transcriptional co-repressor 2)
- CCDC40 (coiled-coil domain 40 molecular ruler complex subunit)
- ZNF783 (zinc finger protein 783)
- ARHGAP25 (Rho GTPase activating protein 25)
- BCKDHB (branched chain keto acid dehydrogenase E1 subunit beta)
- TMT1A (thiol methyltransferase 1A)
- LAMB4 (laminin subunit beta 4)
- ILK (integrin linked kinase)
- BLOC1S1 (biogenesis of lysosomal organelles complex 1 subunit 1)
- DNASE2 (deoxyribonuclease 2, lysosomal)
- ZNF84 (zinc finger protein 84)
- ASPH (aspartate beta-hydroxylase)
- RRN3 (RNA polymerase I transcription factor RRN3)
- POLR1HASP (POLR1H antisense, pseudogene)
- GFRA3 (GDNF family receptor alpha 3)
- DKK3 (dickkopf Wnt signaling pathway inhibitor 3)
- ZRSR2 (zinc finger CCCH-type, RNA binding motif and serine/arginine rich 2)
- ALDH7A1 (aldehyde dehydrogenase 7 family member A1)
- ATP6V0A1 (ATPase H+ transporting V0 subunit a1)
- KLK13 (kallikrein related peptidase 13)
